Set: CRCGN009_HEPG2_24H:P19
Species: Homo sapiens
Database: Harmonizome dataset Carcinogenome Chemical Perturbation Carcinogenicity Signatures
Description: 2,5-dithiobiurea 39.2 um perturbation at 24 h in HEPG2 (Carcinogenome)
Set type: small molecule perturbation
Association: gene-small molecule perturbation associations by differential expression of gene following small molecule perturbation
Measurement: gene expression by L1000 assay

Increased expression (29):
- GPER1 (G protein-coupled estrogen receptor 1)
- LPAR2 (lysophosphatidic acid receptor 2)
- HERC6 (HECT and RLD domain containing E3 ubiquitin protein ligase family member 6)
- ABHD6 (abhydrolase domain containing 6, acylglycerol lipase)
- MAPKAPK5 (MAPK activated protein kinase 5)
- HLA-DMA (major histocompatibility complex, class II, DM alpha)
- LYN (LYN proto-oncogene, Src family tyrosine kinase)
- CBR3 (carbonyl reductase 3)
- RPP38 (ribonuclease P/MRP subunit p38)
- CIAO3 (cytosolic iron-sulfur assembly component 3)
- MAP7 (microtubule associated protein 7)
- CEMIP2 (cell migration inducing hyaluronidase 2)
- CYCS (cytochrome c, somatic)
- NOTCH1 (notch receptor 1)
- NUDT9 (nudix hydrolase 9)
- NOSIP (nitric oxide synthase interacting protein)
- STXBP2 (syntaxin binding protein 2)
- FZD7 (frizzled class receptor 7)
- ZNF589 (zinc finger protein 589)
- CEP57 (centrosomal protein 57)
- TIAM1 (TIAM Rac1 associated GEF 1)
- H2BC12 (H2B clustered histone 12)
- CHN1 (chimerin 1)
- MKNK1 (MAPK interacting serine/threonine kinase 1)
- TWSG1 (twisted gastrulation BMP signaling modulator 1)
- GARRE1 (granule associated Rac and RHOG effector 1)
- FOXA2 (forkhead box A2)
- NUDT1 (nudix hydrolase 1)
- MXRA5 (matrix remodeling associated 5)

Decreased expression (32):
HERPUD1, VAT1, PCNA, DNAJA3, IARS2, CSK, SLC7A5, WASHC4, CNDP2, CDKN1B, HSD17B11, CCNB2, MTA1, FABP5, LYPLA1, DDIT4, MAPK13, RAI14, MSMB, GUCA1B, FAM193B, MPC2, KCND2, PRDM1, HPSE2,
FSTL4, MAP4K4, CDKL3, MKRN3, SLC9A5, FAM20B, PDGFRB
